Organism: Homo sapiens
Source: Harmonizome dataset Carcinogenome Chemical Perturbation Carcinogenicity Signatures
Set type: small molecule perturbation
Association: gene-small molecule perturbation associations by differential expression of gene following small molecule perturbation
Measurement: gene expression by L1000 assay

Increased expression (16):
NUDT9, LCN2, UBQLN2, MAP7, NOSIP, ADAT1, PPARG, HDGFL3, STIMATE, ADGRE5, PMM2, ABCC5, HLA-DRA, GPER1, KIF20A, CHMP6

Decreased expression (20):
LDHD GNAS MAPK13 HSD17B11 TLCD3A NUP85 MRPS2 OXA1L IARS2 ZNF586 SUPV3L1 EXT1 ATP6V1D RPIA UBE2O KCTD2 HEATR1 EGF MRPS7 HLA-DMA

Gene list: CRCGN013_HEPG2_24H:O20
(e)-3h-indol-3-ylidenemethanol 10.6 um perturbation at 24 h in HEPG2 (Carcinogenome)
